Gene list: CPC006 SKMEL28 6H-b675700.cdx-0.04
Species: Homo sapiens
Database: Enrichr library LINCS L1000 Chem Pert
Set type: genes differentially expressed after treatment with a drug or compound
Resource: https://clue.io/

Up-regulated or higher (99):
- CLN3 (CLN3 lysosomal/endosomal transmembrane protein, battenin)
- HLA-DRA (major histocompatibility complex, class II, DR alpha)
- NOX4 (NADPH oxidase 4)
- BSPRY (B-box and SPRY domain containing)
- NR2F6 (nuclear receptor subfamily 2 group F member 6)
- ACAA2 (acetyl-CoA acyltransferase 2)
- ITGB3 (integrin subunit beta 3)
- HAVCR1 (hepatitis A virus cellular receptor 1)
- PMVK (phosphomevalonate kinase)
- MEIS3P1 (Meis homeobox 3 pseudogene 1)
- ANKRD12 (ankyrin repeat domain 12)
- CRCT1 (cysteine rich C-terminal 1)
- ALDH7A1 (aldehyde dehydrogenase 7 family member A1)
- IGHM (immunoglobulin heavy constant mu)
- IDH3A (isocitrate dehydrogenase (NAD(+)) 3 catalytic subunit alpha)
- AMZ2 (archaelysin family metallopeptidase 2)
- NOC2L (NOC2 like nucleolar associated transcriptional repressor)
- FNBP1 (formin binding protein 1)
- STX1A (syntaxin 1A)
- ENPP1 (ectonucleotide pyrophosphatase/phosphodiesterase 1)
- LOC100170939
- TMEM230 (transmembrane protein 230)
- PMP22 (peripheral myelin protein 22)
- HSPH1 (heat shock protein family H (Hsp110) member 1)
- PTMA (prothymosin alpha)
- MTMR7 (myotubularin related protein 7)
- RBCK1 (RANBP2-type and C3HC4-type zinc finger containing 1)
- RPAP1 (RNA polymerase II associated protein 1)
- HSPA1L (heat shock protein family A (Hsp70) member 1 like)
- ERG (ETS transcription factor ERG)
- NPBWR2 (neuropeptides B and W receptor 2)
- HEMK1 (HemK methyltransferase 1, mitochondrial release factors N(5)-glutamine)
- HUNK (hormonally up-regulated Neu-associated kinase)
- RBM15B (RNA binding motif protein 15B)
- P2RY14 (purinergic receptor P2Y14)
- GRK6 (G protein-coupled receptor kinase 6)
- DSG2 (desmoglein 2)
- WASHC3 (WASH complex subunit 3)
- PTGDR (prostaglandin D2 receptor)
- IFNGR1 (interferon gamma receptor 1)
- EIF4B (eukaryotic translation initiation factor 4B)
- DAP (death associated protein)
- NBR1 (NBR1 autophagy cargo receptor)
- ASRGL1 (asparaginase and isoaspartyl peptidase 1)
- INTS9 (integrator complex subunit 9)
- CD81 (CD81 molecule)
- NAV2 (neuron navigator 2)
- CXCL11 (C-X-C motif chemokine ligand 11)
- PNLIPRP2 (pancreatic lipase related protein 2 (gene/pseudogene))
- NPM1 (nucleophosmin 1)
- HSP90B1 (heat shock protein 90 beta family member 1)
- TLR5 (toll like receptor 5)
- ATP13A1 (ATPase 13A1)
- DICER1 (dicer 1, ribonuclease III)
- NCR3 (natural cytotoxicity triggering receptor 3)
- ST3GAL6 (ST3 beta-galactoside alpha-2,3-sialyltransferase 6)
- CORO1A (coronin 1A)
- PPP2R5B (protein phosphatase 2 regulatory subunit B'beta)
- PRNP (prion protein (Kanno blood group))
- CDC14A (cell division cycle 14A)
- BTF3P11 (basic transcription factor 3 pseudogene 11)
- RELB (RELB proto-oncogene, NF-kB subunit)
- CBLL1 (Cbl proto-oncogene like 1)
- CTNNAL1 (catenin alpha like 1)
- PMPCA (peptidase, mitochondrial processing subunit alpha)
- RARB (retinoic acid receptor beta)
- CDC14B (cell division cycle 14B)
- RAP2A (RAP2A, member of RAS oncogene family)
- CD44 (CD44 molecule (IN blood group))
- DCAF11 (DDB1 and CUL4 associated factor 11)
- KCNA3 (potassium voltage-gated channel subfamily A member 3)
- PSMD10 (proteasome 26S subunit, non-ATPase 10)
- PHGDH (phosphoglycerate dehydrogenase)
- DTNA (dystrobrevin alpha)
- HNRNPF (heterogeneous nuclear ribonucleoprotein F)
- C5 (complement C5)
- PTK2B (protein tyrosine kinase 2 beta)
- BAP1 (BRCA1 associated deubiquitinase 1)
- P2RY2 (purinergic receptor P2Y2)
- EP300 (EP300 lysine acetyltransferase)
- IL17RC (interleukin 17 receptor C)
- ADH5 (alcohol dehydrogenase 5 (class III), chi polypeptide)
- AP2S1 (adaptor related protein complex 2 subunit sigma 1)
- APMAP (adipocyte plasma membrane associated protein)
- AGPAT2 (1-acylglycerol-3-phosphate O-acyltransferase 2)
- DNTTIP2 (deoxynucleotidyltransferase terminal interacting protein 2)
- EDEM3 (ER degradation enhancing alpha-mannosidase like protein 3)
- CALU (calumenin)
- LINC00115 (long independently transcribed non-coding RNA 115)
- CCR3 (C-C motif chemokine receptor 3)
- HADHA (hydroxyacyl-CoA dehydrogenase trifunctional multienzyme complex subunit alpha)
- CASKIN2 (CASK interacting protein 2)
- MELK (maternal embryonic leucine zipper kinase)
- AAK1 (AP2 associated kinase 1)
- CDHR1 (cadherin related family member 1)
- MAP2K2 (mitogen-activated protein kinase kinase 2)
- EPS8 (EGFR pathway substrate 8, signaling adaptor)
- XK (X-linked Kx blood group antigen, Kell and VPS13A binding protein)
- ERLIN1 (ER lipid raft associated 1)

Down-regulated or lower (69):
BRD4 ZNHIT3 ZNHIT2 BLOC1S1 PCM1 ADRA1A GNL3L DENND3 CDC5L EIF1 C2CD2L RREB1 CEACAM5 HESX1 CEP85 ZSCAN12 DYRK1B BLVRA CD3G ARIH2 CD4 STAT5B ZNF79 ZC3H7B FAM149B1
B4GALT4 ZNF783 BBS4 BOP1 BCAT1 REEP4 FPGS HOOK1 ZNF787 ARHGAP15 CDX4 CD69 CCL5 GOLPH3L CYP3A43 FGFR3 CACNB1 ACYP2 DPM2 DDX60 APBB2 NTRK2 NPEPL1 HADHB SIRT3
ELK1 CAPN9 CTNNA1 SUV39H1 ZNHIT6 ARFRP1 ASAP3 BLNK MX2 ERVMER34-1 ACBD3 AP3D1 CACNB2 ESRRA ATXN7L1 CA4 PRKACA OXA1L GP2
